# Gentamicin-2900 uM in DMSO-Rat-Primary rat hepatocytes-1d

Organism: Rattus norvegicus
Source: Enrichr library DrugMatrix
Set type: genes differentially expressed in rat or human cells and tissues after a compound
Resource: https://ntp.niehs.nih.gov/drugmatrix/

Up-regulated or higher (256):
Abcf1, Abhd17c, Acads, Acta2, Actr10, Adh1c, Adm, Adprs, Alb, Ammecr1l, Aph1a, Apoa1, Apoa5, Arl8b, Armcx3, Atf3, Atg101, Atp5mc1, Atp5mc3, Atp5pb, Atp6ap2, Atp6v0b, Atp6v1c1, Bms1, Bnip3l,
Bola1, Bri3, Bsg, Btg2, C2, Ccn2, Ccnl1, Cd2bp2, Cd63, Cdc42, Cdk7, Chd4, Cisd3, Cks2, Clp1, Cmpk1, Cnot10, Cnp, Comt, Cops9, Cox17, Cox5a, Cox7a2l, Creld2, Cstb,
Cul3, Cuta, Cxcl1, Cxcl9, Cyp1a2, Ddi2, Degs1, Dek, Dennd5a, Dnaja2, Dnajb9, Dnajc3, Dnase2b, Dohh, Dph3, Dsp, Dusp3, Dynll1, Dyrk2, Ebpl, Eef1b2, Eif2s1, Eif3g, Emc3, Epcam,
Exosc7, F10, Fads1, Fads3, Fam32a, Fam98a, Fetub, Fkbp11, Furin, Gadd45a, Gbe1, Gc, Gem, Get4, Gpnmb, Grhpr, Grn, Hacd2, Hectd1, Herpud1, Higd1a, HIST1H4B, Hp, Hprt1, Hrg,
Hspa4, Hspa5, Hspb8, Ier2, Isg20l1, Isyna1, Itih3, Jun, Kat5, Kdelr1, Klf6, Lamtor1, Laptm4b, Lcn2, Ldhal1, Lrrc42, Lsm14a, Lsr, Lurap1l, Man2c1, Manf, Mbd3, Mbl1, Mdh2, Mfn1,
Mgmt, Micos10, Mpc1, Mrfap1, Mrpl16, Mrpl53, Mtarc2, Mterf4, Naxd, Naxe, Ndufb10, Ndufs7, Nedd8, Nek9, Nifk, Nit1, Nme1, Nop58, Npc2, Nsun2, Ntmt1, Nudt21, Ostf1, P4ha2, Pah,
Pcf11, Pck1, Pdia3, Pdia4, Pdk1, Pdrg1, Pgam1, Phlda3, Pigu, Plat, Plcg1, Plk2, Pmm2, Pnrc1, Pole4, Pon1, Ppa1, Ppp3r1, Psma2, Psma5, Psma6, Psmd6, Ptprj, Puf60, Rack1,
Rbbp6, Rbbp7, Rbis, RBMXRT, Rbp1, Rela, RGD1565157, Rnps1, Rpl12, Rpl39, Rps19, Rps20, Rps3a, Rraga, S100a16, Sc5d, Sdf2l1, Sdhb, Sec11a, Sec11c, Serp1, Serpina3c, Serpina3m, Serpina3n, Sh3bgr,
Shmt2, Skap2, Slc16a3, Slc25a3, Slc66a2, Smim7, Smox, Snrpb, Snrpel1, Snw1, Sod1, Sox4, Spp2, Srsf11, Srsf5, Ssr2, Stip1, Stmp1, Sub1, Supt16h, Swi5, Tagln2, Tarbp2, Tardbp, Tcp1,
Tfrc, Timcc, Timm13, Timm23, Tmbim6, Tmed9, Tmem222, Tnfrsf12a, Tpp1, Trappc6a, Trir, Tsen15, Ttc1, Ttn, Tubb4b, Txn1, Uap1l1, Ube2b, Ube2g2, Ube2r2, Ubr7, Ugp2, UGT1A6, Urah, Uso1,
Utp3, Wbp2, Wfdc2, Xylb, Ythdf3, Zfp644

Down-regulated or lower (344):
Abcb6, Abtb2, Acadl, Acsl4, Acta1, Adora3, Adss2, Adtrp, Afg3l2, Ak3, Akap4, Akr1a1, Akr1b15, Akr7a3, Alcam, Aldh16a1, Aldh3a2, Anapc5, Ankfy1, Ankrd13c, Anp32a, Anxa5, Apcs, Apoa2, Araf,
Arap1, Arf4, Arl2bp, Arl6, Arl6ip5, Armc10, Asic3, Atosb, Atp5f1a, Atp5f1c, Atp5mc2, Atp5po, Avpr1a, Azgp1, Baat, Bach1, Bag3, Banf1, Baz1b, Btf3, C13h1orf115, C17h6orf62-ps1, C1h9orf85, C1qbp, Ca3,
Cacul1, Calm2, Cavin3, Ccdc47, Ccl2, Ccni, Cd14, Cd1d1, Cdh17, Cdipt, Cfap20, Chmp5, Cisd1, Cldnd1, Clu, Cnih4, Cnn2, Cnot8, Cops4, Cox7b, Cp, Creg1, Csrp1, Ctsf, Cxcl11,
Cxcl16, Cyb561, Cyb5a, Cyb5b, Cycs, Cyp2c22, Cyp2e1, Cyp3a18, Cyp3a23-3a1, Cyp51, Decr1, Dhrs1, Dio3, Dnpep, Dstn, Dusp2, Dync1li2, Echdc2, Eci3, Eef1g, Eef2, Eif2s2, Eif3h, Eif4g2, Eif5,
Emc10, Ephx1, Ergic1, Fbxo9, Fcf1, Fez2, Fhl2, Fkbp1a, Flna, Fmo5, Fth1, G3bp2, Gars1, Gclc, Gclm, Gda, Gdi2, Glod5, Glyatl2, Gnpnat1, Gpat4, Gpx2, Gstm1, Gsta3, Gstp1, Gstt3,
Gtf2h5, Gypc, Havcr1, Hmga2, Hmgn3, Hmox1, Hnrnpm, Hsbp1, Hsd17b6, Hspa8, Ibsp, Id3, Il10rb, Inhbe, Irf7, Isca2, Itgb1, Itih4, Kansl2, Kcna2, Kmt5a, Krcc1, Lage3, Lamp2, Lamtor2,
Large1, Ldha, LOC100125365, LOC100910973, LOC120101643, LOC120102456, LOC685548, Lrrfip1, Lypla2, Lyplal1, Mag, Mal2, Map2k5, Mapk6, Mat2b, Mgat4b, Mgst1, Mif, Mpp1, Mrpl32, Mrpl41, Mrpl42, Mrpl52, Mrpl9, Mrps35,
Mrps5, Msmo1, Mtmr9, Mtpn, Myadm, Myh9, Nap1l1, Ndfip1, Ndufb5, Ndufb7, Ndufs2, Nedd4, Nfe2l2, Nipsnap3a, Nlgn2, Nme2, Nptxr, Nqo1, Nr1h3, Nrep, Nsa2, Ola1, Orm1, Osbpl9, Oxnad1,
P4hb, Pabir1, Palm2akap2, Papola, Papolb, Park7, Pdlim1, Pecr, Perp, Pfdn1, Pfdn2, Pgap6, Pgrmc1, Phb2, Phpt1, Pi4ka, Pkp2, Plbd2, Plpbp, Pmvk, Pnpla2, Pofut2, Popdc2, Ppp1cb, Prdx1,
Prdx2, Prelid1, Prkci, Psat1, Psma4, Psmb10, Psmb4, Psmc2, Psme2, Psme3, Ptcd3, Ptgr1, Pts, Pttg1ip, Rab11a, Rab11fip5, Rab17, Rab5if, Rab6a, Ran, Rarres2, Rars2, Rbm3, Reep6, Retsat,
Rexo2, RGD1561181, Rheb, Rhoa, Rnf10, Rnh1, Rpl10, Rpl10a, Rpl29, Rpl32, Rps10, Rps15, Rps17, Rps5, Rps6, Rps8, Rpsa, Rrp7a, S100a10, Scp2, Sdcbp, Sdhd, Secisbp2l, Selenof, Selenoh,
Selenop, Selenow, Serping1, Sert1, Slc39a4, Slc3a2, Slc48a1, Slc6a18, Slpi, Smad5, Sms, Snx3, Snx5, Sod2, Sparc, Spcs3, Sptbn1, Sqor, Srxn1, Stat2, Tacr1, Tagln, Tbca, Tceal8, Tceal9,
Tdrd7, Tes, Tgif1, Tgoln2, Tm4sf4, Tm9sf2, Tmed7, Tmem134, Tmem183a, Tmem205, Tmem256, Tmem43, Tns1, Tprg1l, Triobp, Tspan3, Tspan31, Txndc12, Ube2j2, Ugdh, Ugt2b15, Uqcc2, Uqcrh, Use1, Usp14,
Usp18, Usp3, Vdac2, Vdac3, Vkorc1, Vps51, Washc3, Wdr1, Wdr13, Wdr18, Wtap, Xpc, Xpo1, Yars1, Yme1l1, Zfand6, Zfp36l1, Zwint
